# BD-68-PM33_1uM

Organism: Homo sapiens
Source: Harmonizome dataset NIBR DRUG-seq U2OS MoA Box Gene Expression Profiles
Set type: drug perturbation
Association: gene-drug perturbation associations by differential expression of gene following drug perturbation
Measurement: gene expression by RNA-seq

Dose=1uM, Crt 0066101, protein kinase d inhibitor targeting PKD1 (Novartis, 136189563)

Increased expression (52):
MT2A, MT1E, NDUFA9, RPL38, TRAP1, RPS27, C11orf24, TAGLN, RPLP1, COX6B1, CSRP1, RPS29, BEX2, NNMT, SNRPC, COX8A, EIF5AL1, ATOX1, MTLN, SNRPB2, RPS21, NDUFC2, RPL37, MRPS34, IL18,
RPL35A, CCDC85B, ACOT7, XAGE1A, BOP1, TFDP1, SNRPB, NDUFAF8, NDUFB10, KRT17, RPL37A, ASL, RPLP2, TMEM109, PRDX5, ROMO1, NME1, SNU13, TIMP1, PSMC3, S100A2, TSPO, NTHL1, UBL5, NUDT1,
PCSK7, HSPA6

Decreased expression (12):
MAGED1, CXCL14, ERG28, NPC2, LOXL4, CPA4, GSN, HDAC5, CAV1, GID8, SERPINH1, WNT11

Link: https://pubchem.ncbi.nlm.nih.gov/compound/136189563
